# SEMA4F

Organism: Homo sapiens
Source: CM4AI KOLF21J CRISPRi Gene Perturbation Atlas, Harmonizome

Up-regulated genes (333):
ABCC9 ABCG5 ACP4 ACRBP ACTR5 ADAMTS8 ADCY4 ADGRF3 AJM1 AKR1C2 AKT3 ALDH8A1 ALK AMDHD1 ANKRD2 APBB1IP APLN APOL6 ARHGDIG ARHGEF38 ART4 ASB5 ATP9B AVP AZGP1
AZIN1 BEND2 BHLHA9 BLOC1S2 BRMS1 BTF3L4 BTG4 C11orf91 C1QTNF7 C21orf140 C2CD4A C4orf33 C5orf22 CANT1 CATSPERB CCDC137 CCDC17 CCDC184 CCDC92 CCL25 CCL5 CD200 CD5 CD6 CD86
CD8A CDC45 CDKL2 CELA1 CELF3 CERCAM CERKL CFAP221 CFAP45 CHRNG CIMIP4 CITED1 CKM CLEC20A CLEC4G CLK1 COX8C CPB1 CPO CRYAB CSPG5 CSTL1 CTRL CYREN DAND5
DCLRE1B DCST2 DMTN DNAAF8 DNAH8 DRP2 DSG3 DUSP13B ECM1 EIF5AL1 ELFN1 ENDOU EOLA1 EQTN EXOC1L EXOC3L1 FAF1 FAIM2 FAM110D FAM163A FAM204A FAM86B2 FDXACB1 FER1L6 FETUB
FGR FHL1 FLI1 FLNA FOXI2 GAMT GC GCNT4 GDF15 GDPD5 GET4 GFUS GGTA1 GJA4 GLRA3 GLRB GNA15 GNAT2 GPN2 GPR34 GPR50 GPR6 GYPB H2AC6 H4C14
HAL HAS1 HCAR1 HCRTR1 HES7 HLA-DMB HLA-DOB HLX HMGCLL1 HMX1 HMX2 HPGDS HSD3B2 IFT70B IGFL3 IL1A IL1R1 IL32 INHBC INSM1 KASH5 KCMF1 KCNG2 KCNH5 KCNMB1
KDELR2 KIAA1755 KLHDC1 KLK14 KLK4 KRABD5 LAMP3 LAMP5 LCN15 LEFTY1 LGALS12 LHX8 LIPJ LOC124902436 LRBA LRRC72 LRRTM1 LSM11 LTC4S MAMLD1 MAP7D1 MCHR1 MEIG1 MEIOB MEP1B
MFNG MICAL1 MINAR2 MPL MS4A6E MSC MTNR1B MTTP MUC6 MYBBP1A MYBPC1 MYLK3 MYMX NGF NKX2-6 NOTO NOVA2 NOX3 NSD3 NSDHL NSG2 OPLAH OPRK1 OR10AG1 OR14A16
OR1L8 OR2AG1 OR2F1 OR5P3 OR6J1 OTOF P2RY8 PALMD PCDHB13 PCDHGB6 PDC PDZD9 PDZRN4 PENK PGLYRP1 PIWIL3 PKLR PLA2G12A PLA2G3 PLAAT2 PLSCR2 PMCH PNMA8C PNPLA8 POLR2J2
POMC POTEF POU5F2 PPP1R14D PPP1R3C PRAG1 PRB2 PRDM1 PRDM11 PRKCH PROZ PRSS22 RAB27B RAB40A RAD54L2 RASL11A RASSF10 RCOR3 RGL4 RIBC1 ROBO2 RPL3L RSPH1 RUMY3 RYR3
SAYSD1 SCGN SCNN1G SEL1L2 SEMG1 SENP1 SERTAD1 SERTAD4 SF3B6 SGPP2 SH2D1A SIGLEC6 SIM2 SLC25A31 SLC28A1 SLC2A7 SLC9A2 SMIM23 SMIM45 SMIM8 SNAP25 SOX30 SPAAR SPACA9 SPON2
SPP1 SRPK3 ST8SIA5 STAB2 STK40 STRC STRIT1 STX1A SV2B SYCP2 TARDBP TCEAL2 TKTL1 TMCO1 TMEM225B TMEM72 TNK2 TNNI1 TP63 TPRA1 TRPA1 TSSK6 TTC16 TTC23 TUBGCP4
TYW5 UBE2U UBE3C UBQLNL UCP3 UGT1A8 ULBP1 UPK1B UPP1 VCX3A VEGFD VSIG10L2 VTN WDR26 WFDC9 WNT3A XKRX YOD1 YRDC YTHDF3 ZBED5 ZC3H11A ZFP92 ZGLP1 ZNF225
ZNF317 ZNF442 ZNF541 ZNF71 ZNF721 ZNF804B ZNF92 ZNF99
